Organism: Homo sapiens
Source: Enrichr library Microbe Perturbations from GEO
Set type: genes differentially expressed after infection
Resource: http://www.ncbi.nlm.nih.gov/geo/

Up-regulated or higher (293):
KIR3DL2 CCND2 MAP4K4 MCOLN2 BORCS5 LOC100289049 LY6K ANKLE2 CHP1 PPP1R15A SERPINB9P1 B4GALT1 IGKV1-5 FASLG GJB2 C11orf96 SMAD3 CA13 QSOX1 IFNG LOC100129550 SDS SLC8B1 GAB2 XCL2
CCL20 PBX4 PABPC1 TP53INP2 CRIP1 CD302 TMEM41B IGHG2 SLC38A12 OGDH BCAR3 MYO10 PTGES RETREG1 IRF9 PPCDC RSAD2 CXCL1 MARCKS PTGS2 EGR3 FADS3 MAMLD1 MYADM MYH9
GRK5 NKX3-1 PLBD1 KDM6B LSR PLEC TGFBR3 SH2D2A ECE1 NFKB2 TLE1 SEMA3F GNG2 CEMIP2 MXRA7 SYNE3 ATP2A3 OSBPL3 CORO1C ABTB2 MSC TMEM88 IRF1 LYPD3 SYN1
TPRA1 CAMK2N1 SHB CSF3R CTNNAL1 GLUD1 LOC100507153 SPAG4 SNRNP40 RANGAP1 RETREG3 LOC100506312 CBFA2T3 IL10 CTSW ZC3H12C DDAH2 SOD2 IRAK1 ZDHHC11 PRKCQ ZNF2 RHBDF2 IRAK2 SPECC1L
CLIC3 LMNA KCTD20 ANKS1A VOPP1 ANTXR2 WHRN CMSS1 HIVEP3 EIF5A ZNF777 CRADD ABCG1 CCL7 HEY1 ACOD1 SPRY2 RFX2 KIR2DL3 TES SLCO4A1 PCCB GNG7 ABHD17C IFIT1
TNFRSF4 IL1R1 LPCAT1 SMU1 CXCL10 IGFBP4 LZTS3 ABLIM1 AQP3 SPINK1 HTRA4 SUV39H1 UBAP2 ZNF165 HERC5 ERV3-2 TNFRSF21 EZR TSPOAP1 KIR2DL5A LPAR3 SVIL NR4A2 CTDSPL CRAMP1
DUSP4 ZHX2 TESPA1 OASL TPST1 STAT5B COPG1 H1-10 DHCR7 CENPS SLC43A2 TPD52L2 ITPR3 IL6 NKG7 ADAM8 MTPN CD5 KHDRBS3 N4BP3 MRPS2 CD72 FAM167A RPS6KC1 FEZ1
GPR84 TNFSF8 LOC100288617 BMP6 IL21R FCAR BICDL1 ADGRE5 GJA3 HSDL1 PGAP1 DUSP10 MLIP NR1H2 MNMIP1 LOC100287515 LOC100506935 SYNGR3 TRPS1 TOX2 PHLDB3 TNFRSF18 BCAT1 AHNAK NCR3LG1
DLG5 RASD2 SLA2 PRKCI S100P DENND5A CD38 SIPA1L1 CXCL3 AMFR RHOF AGPAT4 RPS4Y1 HIVEP2 SRSF6 C3AR1 BANP PXN IFIT3 PPFIBP2 CMPK2 ST3GAL1 MTHFD1L SLC7A5 PER2
NIBAN1 LOC100506395 TTYH2 CCDC92 CDC42EP3 S1PR3 EREG CDC42SE1 UBASH3A CAMKK1 AGO2 MN1 ITPRIPL1 SYNJ2 SIPA1 PDE2A AGPAT4-IT1 JUP FLNB CASP10 GPR18 SAMD4A IFIT2 ZDBF2 BABAM2-AS1
CHST7 FOSL1 IGFBP3 STARD8 BASP1 IFITM10 SPTAN1 SMARCD3 NRIP3 RBP7 DNAAF5 OSBPL7 EXOSC6 CXCR3 TNFAIP6 BEX1 STAT4 ZFY ULK1 TDRD7 KIFAP3 COPS7B PIK3CB GBP1 LILRA5
LAMB3 SLFN5 LIMS3 TNS1 GNB5 ISG20 SLC10A3 CCL8 PTK2B SPOCK2 MTMR11 SERPINB9 INPP5A NFATC2 PGM1 LOC285957 F3 CRIP2

Down-regulated or lower (307):
ACER3, ADAMDEC1, ADAP2, ADAT2, ADRB2, AHRR, AKR1C2, AKR1C3, AKR7A2, ALDH1A2, ALG8, ANKRD36, ANXA4, ARL11, ARRB1, ASAP1-IT1, ASCC3, ATG4C, ATP5IF1, ATP6V0E2, ATP8B4, ATRX, B3GALNT1, BABAM1, BAG2,
BCL2L2, BNIP3, BTBD7, C11orf21, C14ORF181, C2orf76, CAMK2D, CCDC14, CCDC91, CCL22, CCL24, CD101, CD14, CD180, CD1D, CD99L2, CDK4, CEBPA, CEP192, CHAC2, CHCHD3, CHML, CISH, CKS2, CLEC4A,
CLEC5A, CNBD2, COMMD10, COPS7A, CPM, CPNE2, CPPED1, CR1L, CRYBG3, CSF1R, CSF2RB, CXCL11, CXCL5, CXCL6, DAB2, DBP, DERA, DHRS4, DHRS7B, DHTKD1, DIAPH2, DNER, DPAGT1, DPYD, DSC2,
DUSP8, DYM, ECHDC1, EMP1, ERAP2, ERRFI1, ETS2, FAM111A, FAM124A, FAM217B, FARS2, FCGR2A, FCGR2B, FCGR3A, FCHSD2, FGL2, FIG4, FKBP4, FLVCR1, FMNL2, FPGT, FTO, FYB1, GABBR1, GAFA1,
GAS2L3, GBA1LP, GCA, GFI1B, GGCT, GIMAP2, GIMAP8, GNAQ, GNG10, GNPNAT1, GPR108, GPRIN3, GREM1, GRK3, GSAP, GSR, GTF2H2B, GUCY1B1, HACE1, HBEGF, HDHD2, HEBP1, HERC2P9, HS3ST1, HSD17B4,
HSPA1A, HSPA6, HSPBAP1, HSPE1, HTR7P1, ID1, IDO1, IFI35, IFI44L, IFT88, IGSF6, IL13RA1, IMPACT, INTS8, IPO11, IRF5, ITPR2, KBTBD11, KCNE3, KLF16, KLF5, L3MBTL3, LACTB2, LAMP3, LGALSL,
LIG4, LILRA1, LOC100131993, LOC100506661, LOC100509635, LOC100510692, LOC101928307, LOC145474, LOC653513, LOC729839, LOC731424, LPAR1, LPAR6, LPCAT2, LRRC70, LRRK2, LSM6, LTN1, MARCHF1, MB21D2, MCEE, MGST1, MICB, MINPP1, MITF,
MOB3B, MPV17, MRAS, MRC1, MRPS28, MRTFB, MS4A14, MTX2, N4BP2, NAGPA, NBAS, NCF1, NCF4, NIBAN3, NME1, NNT-AS1, NQO1, NT5C3B, OPN3, OVOS2P, PCGF6, PDK4, PGD, PID1, PIGF,
PIGK, PIP4P2, PLA2G4A, PLA2G7, PLAU, PLXDC2, PMP22, PNPLA6, POLR3GL, PON2, POP5, POT1, PPIP5K2, PRKCA, PRMT3, PROCR, PRPSAP2, PSD3, PSMD6-AS2, PTER, PYGL, RAB20, RAB7B, RAPGEF6, RASA4,
RASSF4, RBM11, RCBTB2, RCN1, RGL1, RHBDD3, RHOU, RNF135, RNPEP, RRAS, RTN1, RTP4, SAP130, SCARB2, SCG5, SCHIP1, SCLT1, SCNN1A, SCO1, SEMA3C, SHTN1, SKAP2, SLAMF8, SLC1A3, SLC27A3,
SLC38A6, SLC39A10, SLC44A1, SLC7A11, SLC7A6OS, SMIM20, SND1, SNX14, SOCS2, SPP1, SPRED1, SRBD1, SRD5A1, SRXN1, STARD5, STK3, STX8, SUMF1, TAF13, TALDO1, TCEAL8, TCF7L2, TDRD3, TDRD9, TGFA,
THAP1, THTPA, TMEM170B, TMEM45B, TNFSF10, TP53INP1, TPM2, TRBV7-8, TRIM25, TRIQK, TRMT13, TRMT61B, TSIX, TTC14, TULP3, UBE2E2, UBE2V1, UBL7, UTRN, VCAN, VPS13B, VPS45, VPS9D1, WDR12, XIST,
YEATS4, ZBTB20, ZBTB41, ZFP62, ZMYM1, ZNF518A, ZNF565

Gene set: Mopeia/Lassa reassortant 29 (ML29)_human_peripheral blood mononuclear cells (PBMC)_GDS5058_microbe:130
Study: GDS5058
